Silenced gene: SIRT3
Species: Homo sapiens
Database: CM4AI KOLF21J CRISPRi Gene Perturbation Atlas, Harmonizome

Up-regulated genes (228):
PRSS33, SPHK1, CSAG1, ZC3H3, PAGE4, KCNJ4, WFDC6, FUT3, SETD2, ERVV-1, IL22RA1, TMEM132B, CABP5, PABPN1L, IRS1, NCKAP1, OSGIN1, ZNF146, CALD1, PPY, HTR4, C11orf16, RSRP1, PLCB3, MOV10L1,
FSHR, ASB12, BTG4, EDN2, FAM151A, C22orf39, IL31RA, SUN3, NCF1, ADGRG1, CHRNB3, TAS1R1, DOK7, ADIRF, PTX3, DOP1B, IRF7, FAM209B, IQCN, PODN, KRTAP10-2, FAM228A, NACA2, SPATA32, NHLRC1,
PNOC, MUC1, SMIM32, C1QL2, LAIR1, SMIM45, DERA, PDIA5, KRT81, RRP1, LCN12, DMBX1, KANSL1, ELOA2, LYVE1, CRHBP, FZD1, CCNB3, LCN1, AOC3, TLE3, THSD1, C20orf204, NXNL1, IFNL3,
LRRC4, IL18, SLC15A1, SCRG1, ABCA9, RBM44, CFAP184, PPM1N, HNRNPH2, MS4A6E, COX7A1, GIP, ACOT12, IRF5, TNR, SYCE3, ADAMTS10, HLA-G, ANGPTL3, P2RX7, PIGZ, KATNIP, REG4, NPIPA3, TMEM72,
SLC45A2, CLDN22, GDPD3, PARD6B, NTAQ1, RAPGEF3, ATP2B3, FAM161B, MED21, CGB2, CNDP1, AKAP14, NLRC5, ZKSCAN3, CCDC78, C22orf31, CEACAM8, NDST4, TEX29, PHF12, MMP17, ADAT3, PRDM7, SCGB1A1, FGF6,
DPRX, TEKT1, GALR3, FCRL2, ZEB2, SETD6, OR9A4, DNAI7, FUZ, TMEM204, HSPB6, TSSK4, NFE2, ITGB7, SIN3B, SLC17A8, TOMM6, FAM153A, MAB21L4, GPX5, CELF6, GGN, ADAM20, LSM8, OR2A5,
TCF24, RB1, LAYN, PRSS57, NDUFAF3, CDKN2A, LPAR5, HIC1, OR5P3, WFDC10A, C10orf71, HSPA1L, CDC20B, LYZL1, RTL5, FAM3C, LHCGR, SHE, ADRA1B, BEND7, THTPA, LY6K, CFAP144, USH1G, SLC32A1,
CEACAM20, GIPC3, SLC10A5, VSTM1, ARHGAP15, SLC22A16, ZPLD1, CARNS1, CTXN2, OTOF, DNMT3L, PSG3, DNASE1L2, PMPCB, MYOT, TRIM15, SCAMP5, SLC12A3, TMEM272, SLC14A1, LRP5, RBBP8NL, EVI2A, NRN1, AVP,
FGFR1, CYP4B1, SLC22A13, EXOSC9, TEX38, MUC19, MT1M, VWA7, CCL27, FCGR2A, PCDHA8, PMP2, ANKRD53, PCDH18, NUTM2B, TNFRSF17, EN1, OR2W3, TMIGD1, GRIN1, CEMP1, KCNJ15, MMS19, PITX2, RERGL,
DLK1, POTEJ, TMEM132C
